Organism: Homo sapiens
Source: Harmonizome dataset CM4AI KOLF21J CRISPRi Gene Perturbation Atlas
Set type: gene perturbation
Association: gene-gene perturbation associations by differential expression of gene A following perturbation of gene B
Measurement: gene expression by RNA-seq

Increased expression (369):
RBM17, NCBP1, DICER1, CNN3, HECTD4, SNTB2, NR2C2, ARL17A, TRA2A, ADRM1, CAMK1D, FSCN1, KAT7, METTL2B, DCP1A, NOL7, ARHGAP32, LRCH1, MEGF9, AKAP13, LCLAT1, ARPC1A, SLC16A10, TMTC1, ZNF462,
FTO, EMC10, CCNB1, SPRY4, ATG13, EPB41, AGTPBP1, DTNA, MAGED1, GTPBP4, CYBRD1, LYPLA1, RYR2, CENPI, FLOT1, SGCB, METTL17, ADAMTS19, CCDC90B, MED6, NXN, TCF12, MYOZ3, DCAF17, VLDLR,
FNDC3A, MAP2K1, TFRC, DYNC2H1, SEC24B, ADAT2, LEMD3, WWC1, TCAIM, TERF2, ZFAND6, CEP57, RNF138, DNAJA2, SPPL2A, ETV4, HNRNPUL1, SMARCAD1, ARLN, ESCO2, SLC2A1, TPP2, ACYP2, BLM, ZNF608,
TSPAN3, PRPF38B, FAM107B, UBE2E3, SLC41A1, CCDC88C, METTL6, TOX4, MGAT4B, GMCL1, PHF14, TAFA4, FHIP1A, SKIC3, TARS1, PRAG1, KNL1, RUBCN, POLR1H, DENND2B, RO60, NRDC, YARS1, SUDS3, POMGNT1,
NTPCR, ARHGAP17, SPAG7, GIGYF1, DRC2, TMEM97, RALGPS2, TXLNA, FAM168A, NDUFS3, VPS41, SPAG16, LYRM2, QPRT, MCM10, HIBCH, GOLGA2, REXO2, CMTM7, ERI3, THOC7, PSME4, SLC12A6, COG6, COG2,
AMZ1, UBXN7, GSE1, RABEPK, POLR2B, POLR2C, ARHGAP8, OST4, FYN, AACS, NMRK2, GMDS, TFG, GTF2F2, ZCCHC14, ARHGAP21, UBE2J2, ZNF3, TCEA2, B2M, DAB1, GULP1, RSF1, CDCA7, RAB39A,
TDP2, PLCL2, SLC37A1, TAF4, ZKSCAN8, TEAD2, SAMD1, CMTM4, RAB5C, PSMD8, MRPS15, GON4L, WDR43, HOOK3, ABL2, BRWD3, TMED3, APAF1, GTF3C6, RFC4, CEP192, TPGS2, DENND2A, AVL9, KIF21B,
SNAPC3, ARL4A, SNAPC1, TBC1D15, SGPL1, RHOT1, LUC7L, VAPA, B4GALT1, FAM76B, CLHC1, FBF1, ZNF827, IPPK, GPC3, RFFL, NUP62, DDX10, ADCY1, IGF2R, SBK1, DLGAP4, RAB3GAP2, RAB3GAP1, TC2N,
XPR1, ASTN2, CYTH1, BCL2L14, NOP58, SOS1, LRRFIP2, LYN, SIL1, MGAT5, ANKLE2, ACTR10, PPM1G, CCT8, CHCHD2, OAZ1, RAD23B, ZNF22, DDX46, RIF1, SAMD4B, ZRANB3, CKAP5, SRP9, MAP7,
UBA2, LYAR, HYCC1, EIF2AK2, FBXO21, DCAF6, AAK1, PTPRD, DDI2, POLR2F, ZDHHC20, DST, CHTOP, NUP205, SKIL, CERT1, FAT1, MRPL9, PANK2, CCN1, RAB11A, NFIB, MRPL36, ACSL3, KDM2B,
PPP4C, CACHD1, SF3B5, YY1, SUMF1, LCORL, ATIC, RAD50, DUT, DLG1, GRB10, ZBTB44, CNTNAP2, EXOC6B, PRPS1, TAF3, RFTN2, TMEM108, WDFY2, UBE2Z, VPS8, KMT2A, PARG, AFTPH, WAC,
QKI, GNL2, DCAF15, STAG1, CEP63, TTF2, VEZT, CBR1, CUL4A, BRAF, TET2, MIMS1, LHFPL2, SCAI, ZFR, PFAS, TMEM65, SYN2, SBF2, NACA, STX3, FOXK2, DPY19L3, TTC3, TOR1AIP2,
ARFGEF1, TSPAN5, GNPAT, AATF, USP46, PI4KB, LRIG2, PRDX4, CCNYL1, GALNT1, ECHS1, GRSF1, UBXN2A, TENT2, CEBPZOS, MYSM1, ELP2, FAM120AOS, GLYR1, ZRANB1, RCL1, STXBP5, RNF111, RGS17, RBBP4,
SMARCA4, PAK1, REPS1, CNOT4, SFSWAP, NR5A2, IWS1, CDYL, DBF4B, AURKAIP1, SRSF1, NES, SEMA3A, CAAP1, CHCHD1, DYNC1LI1, UCK2, USP24, YES1, AMBRA1, EP300, MAPK6, ZNF638, PSMA2, APBB2,
RIMS2, UTRN, FTL, BAX, CHKA, DMXL1, SCFD1, HNRNPL, ZNF532, CEP112, DTWD1, FLNB, RERE, PPP2R5E, PODXL, GSTP1, HNRNPU, YBX1, PTPRK

Decreased expression (1000):
NPC2, PWP1, SMIM14, COX6C, DNMT1, UTP3, EID2B, CLPP, HDLBP, SSU72, AHCY, BCAP31, HAX1, POLE2, THRAP3, DUSP16, CCNB2, FIP1L1, CD200, AGTRAP, ARHGAP5, TMEM9, ALKBH5, YAP1, SPINDOC,
ADNP, CHST7, CPEB1, AAAS, ITGA2B, KRTAP2-2, PTCH2, RAD9A, GSDMC, DLGAP3, C19orf12, FBXL14, PTPN18, TRAPPC6B, LRRC20, LRRC28, GOLGA8S, GOLGA8M, SRD5A2, SH3KBP1, MARCO, IFT56, TTC27, C1orf185, FBXO10,
CNGB1, CCDC78, LGALS9C, LRRN4, AGXT, ZBTB7C, DENND2D, C10orf105, LMX1A, ADAM15, ADAM18, SHANK1, PCSK2, PLTP, FAM151A, RSPH9, GJB6, KRT31, KRT34, AOC2, ADCY9, OPTC, OR8J1, GLT8D1, BPNT1,
SPATA17, CITED4, CSNK1A1L, DAOA, SLC35F6, INSL5, RDM1, GFY, MSMP, NBPF20, EFCAB12, KRT33B, KRT33A, LDLRAD1, KCTD19, STOM, ANKDD1B, LEUTX, EXOSC10, SPANXN1, TRIM9, TRIM3, TRIM6, PPAN, QRFP,
MOS, PDHA1, CKMT2, RGS2, PLCD3, BCL2L15, GTF2H4, SLC38A5, YBX2, IDI2, TRAIP, OR5B3, OR5B2, CTSW, NT5C1B, IP6K3, DLX6, KLHDC8A, RETN, NTN3, NTN4, PLA2G12B, AGAP5, FCRLB, LRRC9,
TNFRSF12A, SMIM10, BCORL1, DBR1, DCPS, THEMIS2, ATF6B, TPPP2, AMH, KBTBD3, GLRB, EPHA8, TH, RWDD2A, IGSF8, IGSF9, NEIL3, ABCB1, GADD45A, ZYG11A, PRR35, IFNB1, CD58, LRP3, LRP5,
PTPN20, ZC3H11D, EED, FSHB, SIRPD, SPRED3, ZNF596, FAM135B, IGF1, FBXL22, ZNF331, CYP24A1, CDRT15L2, TTC13, DCDC2C, COL6A5, SNCB, EMILIN3, CER1, VPS53, ALKBH2, THAP1, VTI1B, MYADM, ABHD12B,
ISL1, MROH9, VWA2, KCNN3, PKIG, LYL1, VWA3B, CCL19, PRR23B, ZNF426, CCDC186, EVPLL, MUCL1, BAHCC1, DRD1, TTC9C, ENTPD4, ENTPD1, PROCR, CGB5, EMP2, CDKN3, KCTD21, DIAPH1, TRIM58,
TRIM55, HSD17B8, HSD17B3, HUS1B, CLEC4M, CDH19, TNNI3K, SLC11A1, OR9I1, FRAT1, NIPAL4, SERINC4, PKDREJ, PLET1, FBP2, TMEM204, HPX, CALHM2, ADAM9, IL20RA, WFDC9, GOLGA6B, UGT2B11, OLFML3, ERICH6B,
HOOK2, CAMK2A, WDR44, WDR47, C1orf159, MAP3K13, ZNF540, RARA, MCM8, TIGD5, LCN2, LCN8, DDHD1, DNAJC13, PRAMEF12, CDHR2, ZNF786, GCH1, TBC1D19, TBC1D17, CRTAC1, AP3M1, AQP4, AQP5, C11orf98,
BTNL9, BTNL3, SATL1, EFCAB7, EFCAB3, RAD51AP2, RABGGTA, PLBD1, ADCY7, HDAC8, CRNN, ATP2C1, TFB2M, SLURP1, RNF115, RAB40A, MYO3B, MUS81, F10, TCEA3, CNPY1, TXNIP, MECOM, ZNF7, KRTAP24-1,
PRKACA, ZNF134, KLHDC9, KCNK4, GLYATL3, PWWP2B, OR5T3, ATP6V0A4, FLVCR1, CGRRF1, HLTF, TFAP2E, SRGAP2C, REC8, ZNF365, DPEP3, VHLL, DUSP21, TMEM74B, RNF19B, NGB, UNC93B1, IL13RA1, JMJD8, HS3ST6,
MANEA, TBK1, CLP1, GABRP, PKLR, TM9SF1, PLA2G4A, GNG3, UGT3A2, CLK1, TMEM150A, MUC5AC, CEACAM18, CEACAM16, B4GALT2, FCN1, TAF1, ALAD, SEC22B, PRNP, PRND, GOLGA6L22, DEFB113, DEFB110, FZD9,
CYP2B6, LPXN, TBC1D20, TBC1D26, C5AR1, ABCA13, NUTM2F, NUTM2D, PAQR4, CARNS1, SLITRK3, MSTN, GPR42, PEX11B, STARD10, PUS3, AQP10, LDLRAD4, HHIPL2, KIF26B, ATL3, PURG, MAN2B2, FSTL5, KCTD11,
UBD, RNF222, FGF11, GLT6D1, CYP2C19, FLG2, LRRC74A, CLCA1, CLCA4, VWC2, CHAT, LAMP5, LAMP2, ASAH2, BCAS2, CD82, PRAP1, PIK3R3, MAPK8IP1, UBOX5, ANKRD2, DGAT1, SYTL5, LRRC3B, CIB1,
CCDC160, AGBL3, AGBL2, FOXO6, CCNF, PM20D1, OTOGL, RGPD5, SYS1, IFNK, IFNE, ADRA1D, TTC36, MKKS, UBTD1, SLC22A5, ATP6V1C2, PPP1R36, INPP5B, CNST, ANXA3, ANXA8, HEPACAM, PYGB, NXF1,
PGM3, MYNN, ZC3HAV1L, ANGPTL7, ANGPTL6, BANF2, NKPD1, CLNK, GPR174, MEIOB, UCHL5, SIAE, LANCL3, EFEMP2, OXER1, MYOZ2, TCF15, UROS, LTB4R, IL17D, C2CD2L, CDC23, GALNT2, MROH2A, ASCL2,
NLRP11, DEFB129, TRIM64C, MAGEC3, SNX15, SGK2, MS4A10, MS4A12, CT83, NELFB, AMPD1, MRGPRX4, MRGPRX3, AXIN2, ZFX, CD37, PLCE1, ADAMTS14, FCGR3B, WFDC13, WFDC12, MAFF, RBP3, RBP4, MAF1,
RHOU, ZNF488, IDNK, NRSN2, RUMY2, DHRS2, MS4A6A, MAP3K9, SMCO2, PRSS27, ZNF567, OTOL1, DDX53, EMC9, SSH1, TRIB2, ANKRD49, MRRF, ZNF30, CYP4A22, ZNF804B, ECHDC2, OR56A5, RXRB, CIZ1,
THEMIS, ITIH3, OIT3, INTS3, MPP3, MPP1, FAM110A, FAM110C, EFS, DNAAF2, PODNL1, GMPR2, CSNK2A2, TCEAL1, HMX3, NRXN2, OR4D9, PRAMEF1, CHD1L, TSHZ3, PGBD4, NEMF, CEP55, LGALS3, ZFAND4,
BMP2, RASSF5, RASSF4, TTC8, CHDH, PRDM11, MPL, TRPC5OS, ACOT12, TAS2R10, DIO3, BRF1, ATOH7, ATOH8, ZFYVE26, TPCN2, MDH1B, CDK15, BFSP1, FAM216B, CNOT6L, ZNF157, TRUB1, PEX26, DAXX,
C1D, RFX6, LRRC66, NPIPA8, LEMD2, S100A8, LRSAM1, TMEM140, GTPBP2, ATP8B2, DPPA5, F2, APOBR, MROH1, NOA1, WDR90, AOX1, DNASE1, KIAA2012, CUBN, KHDC3L, RPS6KA4, SPP2, ACTL7B, CA13,
CA12, TNS4, TMEM217, FBXW9, OR5AR1, PRLH, MS4A18, NLRP10, C2orf80, RDH11, TDRD1, TDRD6, TDRD5, C1orf141, OR13C4, OR13C3, ABCG4, BRMS1L, SFTPB, CA7, RAPSN, CYP4F11, CXCL9, STRA8, CRY2,
SYCE2, FAM221A, H2BC10, UNC45B, SLC9C2, C12orf71, SLC39A4, TMEM63C, CA6, ZNF182, LYNX1, VAMP5, CRYL1, SLC23A3, FBXO6, TAL1, CORO1B, ADAD2, PNCK, NAGS, WLS, TAS2R8, TNFSF13, TNFSF10, SFXN3,
SSTR5, TOB1, TNIP2, RPE65, FABP3, MED18, TLX1, EML6, EML5, ASB10, ASB16, NSMF, MRM1, GDNF, COL8A2, FOLR3, SULT1A4, DPYD, MEF2D, CFAP20, FAM90A1, NINJ2, ARHGAP39, SLC15A5, DDR2,
KCNJ9, PEX19, PEX16, TMEM198, LRRC52, FAM3A, OSBPL3, OSBPL7, CDKN2B, BCS1L, CCDC62, CXorf66, SLC25A45, LRRC14B, OR10A6, ZBTB42, TREX1, PPP1R1B, TRPC3, CCNB3, CASP6, CASP7, NCF2, OSGIN1, BLZF1,
ZNF888, SOX14, ZDHHC9, OR2S2, RAB19, MIIP, PCDHB1, PDCD2L, GFRA4, PRSS41, EHD3, SYDE1, C1orf115, CRB2, NXPH4, HCRTR1, TXNDC8, NANOS1, NUP54, PLIN2, SMAP2, KREMEN2, FLYWCH2, ANKRD27, OR52A5,
ENPEP, KLRK1, RAI2, IGFL3, OR51G1, AGMAT, E2F7, ALOX15, OR5C1, OR5B12, LIPN, CTRL, HTT, MAGEB16, SACK1A, AP5S1, MS4A4A, MS4A4E, OR1I1, NAB1, ZSCAN5B, CDH5, RACGAP1, SLC6A8, ZCCHC9,
NOTO, SEC23IP, ATP6V1D, UPRT, P3H1, ASNSD1, KIRREL2, JOSD2, ARHGEF40, CD2, RHOXF2B, IL4I1, IFNA5, SLFN11, FOLR1, IPO13, OR5P3, KHDRBS3, GJA3, CFHR3, FOXL2, FER1L6, CISD3, ZNF582, PIGH,
NTRK2, ATG2A, ZNF517, CRYZ, AKAP4, AKAP5, OVGP1, DNAJC4, SLC22A10, ZNF98, TBX21, SHC3, PKNOX2, KLF17, GRXCR1, ZNF845, FLG, LBHD1, NKX3-2, CPNE6, ZNF177, DDX47, ELAVL4, SPSB3, IZUMO2,
LIPF, LIPI, LIPK, LIPJ, CD300LG, OR10AD1, FAM170B, RBM34, RAB41, CAPN14, SLC35D1, MLLT3, LRFN3, PRB2, RHOXF2, DMPK, WDR31, TLE6, CACNA1G, IRF8, ZBTB17, TRIM62, SERTAD2, CRLF1, NXPE1,
GHSR, TAF6L, PIK3CG, ZSWIM7, ZSWIM8, HPR, HMCN2, NPHP4, CTH, CLIP1, CD40, AXDND1, ACTA1, OR51B2, FCER2, CYB561A3, IDO2, UQCC1, C10orf62, TVP23B, HCN3, LRIT2, ING3, VASH1, ACP6,
FSBP, NPNT, SCRT1, NAAA, DEPDC7, S1PR4, SGSM2, PDZK1IP1, FAM171A2, DTX4, NSF, PARS2, SYVN1, AWAT1, LEF1, SF3A2, ZNF24, SLAMF9, SLAMF6, SPATA31D1, ARHGEF33, TMEM38B, CFAP46, OR2L8, PRR16,
ADGRB2, DNMBP, TCF24, C2orf68, CDKN2A, OVOL2, CASP14, RRBP1, SBSN, BARX1, KRTAP6-1, ST3GAL4, RBM42, NFKBIA, PTN, ABHD12, SAMD13, ARHGAP10, STARD3, IL7R, TRIP13, PLEK2, FRY, MGLL, HAL,
LRRC73, NOXA1, METTL5, POP4, SRGAP2, CCDC42, CDKL1, CDKL2, ZG16B, RNF181, ATP6V1G2, GPSM3, UBE2QL1, OSTN, PILRA, PILRB, OR10X1, NOB1, F3, F8, VSIG2, SMTNL1, VWA5A, SPATA22, OR52E5,
SCAMP1, TSPAN1, CINP, PPP2R2C, CEP89, MYPN, SHROOM2, ASB4, PROZ, SNAPIN, WDR64, ADRB3, IFIT1B, IQCF6, IQCF5, ABCC11, ANO1, HIP1R, OR52R1, SLC1A7, SLC2A9, PDC, PKD2L1, FMO2, CASZ1,
FMO5, C16orf90, KRT82, KRT84, OR9G4, OTOR, STMN4, DUSP9, TMEM106A, UBXN2B, KIR2DL4, CARF, GOLGA6L10, PEA15, GPR33, TBC1D24, CC2D1A, C1orf74, IGFLR1, LTB4R2, IFNA16, LAT, AK6, PARVB, BEND5,
ST6GALNAC2, NCKIPSD, OR10H3, OR10H5, C3AR1, RPL10L, ZNF727, PCDHGA9, OR6N1, STAT4, HAO2, GIPC3, FAAH, ACAP3, SLC7A14, SLC7A10, GSDME, POLR1F, RTL8A, ADPRS, BICDL2, CZIB, TENT4B, LRATD2, SHFL,
H4C1, REX1BD, CRPPA, RTL6, FAAP24, SMIM36, DEPP1, MYL11, PLPPR1, CCDC198, G6PC1, MAB21L4, DIPK2B, TAMALIN, PIERCE2, TRARG1, BRME1, RNF227, DUSP29, GARIN2, GARIN4, GARIN6, CFAP276, H3C7, LY6L,
CFAP90, CLTRN, NLRP2B, ACP7, TBC1D3E, DYNLT2, ZNG1F, GREP1, ZNG1E, H4C11, NHERF4, MTNAP1, SAXO4, C17orf114, SYT15B, CCR5AS, DDX59-AS1, H2AB2, PNMA6E, ZC3H11C, SPMIP5, CIMIP2B, REDIC1, KRABD4, SLC75A1

Gene set: PRPF19
pre-mRNA processing factor 19. PSO4 is the human homolog of yeast Pso4, a gene essential for cell survival and DNA repair (Beck et al., 2008 [PubMed 18263876]).[supplied by OMIM, Sep 2008] (NCBI Entrez Gene Database, 27339)
